Canagliflozin_Hs 766T
Homo sapiens, Harmonizome dataset Tahoe Therapeutics Tahoe 100M Perturbation Atlas

Canagliflozin perturbation in Hs 766T cell line (Tahoe Therapeutics)

Set type: drug perturbation
Association: gene-drug perturbation associations by differential expression of gene following drug perturbation
Measurement: gene expression by RNA-seq

Increased expression (100):
FLNB BCL2L1 MYH9 CEMIP MSN FOXO1 MCL1 MYOF GPRC5A PLEC DDX60L ITGA6 PLAT KDM6A HSD17B2 TGM2 YBX3 NEK7 RICTOR SULF1 MACF1 NAMPT AFAP1 PRELID2 ASPH
ACSL3 B4GALT5 CTNND1 SMAD3 NUCKS1 KIAA1217 APLP2 SLC25A5 MYO10 PLEKHA1 SLC45A4 TNFRSF10D SLC20A1 CUL4B LAMC1 CAPRIN2 TSC22D1 NCOA3 BCAR3 PDK3 ARRDC3 CTNNA1 ZEB1 DOK5 ANXA11
RBM39 RNF19B MBNL1 NCOR2 CLIC4 PODXL IGF2 BLCAP HNRNPA1 FCHSD2 ANLN MARCHF6 ARGLU1 PLEKHG5 ALDH3A1 YWHAQ DOCK9 SMG7 EEF1A1 SERINC3 HYCC2 CCNL1 TXNIP IL1RAPL1 RTN4
UACA GLS2 SEPTIN9 DDX5 SEPTIN11 FOXP1 KLF7 ARHGAP23 ITGB1 ANKRD33B NFAT5 OGA PICALM SWAP70 GPCPD1 DGKD LNPEP EZR NUP58 WARS1 KCNK1 GNAI3 CTTNBP2NL FOSL1 VMP1

Decreased expression (100):
CD55 TIMP3 HSPA5 HSP90B1 LMO7 RPS6 CD44 PDLIM5 RPS8 HM13 INTS6 RAI14 PDE4D SLC35F3 MTSS1 GAPDH FTH1 ATP1B1 RPLP1 HERC4 STC1 CDK6 CAV1 MBNL2 DPYD
GOLGB1 RASAL2 PSD3 KLF5 TTC3 CANX PALLD EIF2S2 GNAS ZSWIM6 ABI3BP HLA-E ADAMTS6 PLS3 KCNMA1 HSP90AB1 PDIA3 EGFR ABL2 ZRANB2 LRRFIP1 HMGA2 PRSS23 RPL39 DDX17
SQSTM1 GNB1 AHNAK RND3 DST ADAMTS16 BRIP1 ANO1 SEC31A RABGAP1L HSP90AA1 HLA-B NFATC2 HSPH1 MTDH LOC112694756 VTI1A CALB1 POTEF HSPD1 S100A9 LMAN1 CUX1 TRAM1 JMJD1C
P4HB RPL12 AKAP9 TAX1BP1 ERRFI1 GBE1 ACTG1 MBOAT2 IARS1 ARFGAP3 ZCCHC7 CDR2 FNIP1 ANXA1 ENO1 RPLP2 ASTN2 RPS27 FBXO11 HDLBP ATF4 EXT1 ATF6 TBCA DNAJC3
